Organism: Homo sapiens
Source: Enrichr library LINCS L1000 Chem Pert
Set type: genes differentially expressed after treatment with a drug or compound
Resource: https://clue.io/

Up-regulated or higher (122):
- ABCA4 (ATP binding cassette subfamily A member 4)
- ACTG1 (actin gamma 1)
- ADH1B (alcohol dehydrogenase 1B (class I), beta polypeptide)
- ADH5 (alcohol dehydrogenase 5 (class III), chi polypeptide)
- AKAP13 (A-kinase anchoring protein 13)
- AKIRIN2-AS1
- AKR1A1 (aldo-keto reductase family 1 member A1)
- AKR1C2 (aldo-keto reductase family 1 member C2)
- AKT1 (AKT serine/threonine kinase 1)
- ANKRA2 (ankyrin repeat family A member 2)
- ANXA4 (annexin A4)
- APC2 (APC regulator of Wnt signaling pathway 2)
- APOE (apolipoprotein E)
- ARHGAP19 (Rho GTPase activating protein 19)
- ARHGAP22 (Rho GTPase activating protein 22)
- ARHGEF15 (Rho guanine nucleotide exchange factor 15)
- ARHGEF3 (Rho guanine nucleotide exchange factor 3)
- ASIC2 (acid sensing ion channel subunit 2)
- ASMTL (acetylserotonin O-methyltransferase like)
- ATP11A (ATPase phospholipid transporting 11A)
- ATXN10 (ataxin 10)
- BAP1 (BRCA1 associated deubiquitinase 1)
- BEX4 (brain expressed X-linked 4)
- BIRC2 (baculoviral IAP repeat containing 2)
- BRD3OS (BRD3 opposite strand)
- CACNG4 (calcium voltage-gated channel auxiliary subunit gamma 4)
- CACNG5 (calcium voltage-gated channel auxiliary subunit gamma 5)
- CALHM2 (calcium homeostasis modulator family member 2)
- CALM3 (calmodulin 3)
- CALU (calumenin)
- CASQ1 (calsequestrin 1)
- CAV2 (caveolin 2)
- CBFA2T2 (CBFA2/RUNX1 partner transcriptional co-repressor 2)
- CBLL1 (Cbl proto-oncogene like 1)
- CCDC144A (coiled-coil domain containing 144A)
- CCDC59 (coiled-coil domain containing 59)
- CCL17 (C-C motif chemokine ligand 17)
- CD40 (CD40 molecule)
- CDKN1B (cyclin dependent kinase inhibitor 1B)
- CDKN2D (cyclin dependent kinase inhibitor 2D)
- CEP68 (centrosomal protein 68)
- CEP76 (centrosomal protein 76)
- CERS4 (ceramide synthase 4)
- CLEC4A (C-type lectin domain family 4 member A)
- CLU (clusterin)
- CNKSR1 (connector enhancer of kinase suppressor of Ras 1)
- COL1A1 (collagen type I alpha 1 chain)
- CPD (carboxypeptidase D)
- CSGALNACT2 (chondroitin sulfate N-acetylgalactosaminyltransferase 2)
- CYP2R1 (cytochrome P450 family 2 subfamily R member 1)
- DCAF11 (DDB1 and CUL4 associated factor 11)
- DLGAP1 (DLG associated protein 1)
- DLGAP4 (DLG associated protein 4)
- DPT (dermatopontin)
- DSG2 (desmoglein 2)
- EIF3M (eukaryotic translation initiation factor 3 subunit M)
- ENSA (endosulfine alpha)
- ESR1 (estrogen receptor 1)
- FAIM (Fas apoptotic inhibitory molecule)
- FBXL12 (F-box and leucine rich repeat protein 12)
- FLJ42627 (uncharacterized LOC645644)
- FOXC2 (forkhead box C2)
- GAPDH (glyceraldehyde-3-phosphate dehydrogenase)
- GM2A (ganglioside GM2 activator)
- GNAI3 (G protein subunit alpha i3)
- GOLGA1 (golgin A1)
- GRK6 (G protein-coupled receptor kinase 6)
- GRN (granulin precursor)
- GTF2H3 (general transcription factor IIH subunit 3)
- HLF (HLF transcription factor, PAR bZIP family member)
- HNF4G (hepatocyte nuclear factor 4 gamma)
- HNRNPUL2 (heterogeneous nuclear ribonucleoprotein U like 2)
- HSPG2 (heparan sulfate proteoglycan 2)
- HTR5A (5-hydroxytryptamine receptor 5A)
- IFT122 (intraflagellar transport 122)
- IGFBP1 (insulin like growth factor binding protein 1)
- IL21R (interleukin 21 receptor)
- IL22RA1 (interleukin 22 receptor subunit alpha 1)
- INTS3 (integrator complex subunit 3)
- ITGB5 (integrin subunit beta 5)
- ITIH4 (inter-alpha-trypsin inhibitor heavy chain 4)
- JPT2 (Jupiter microtubule associated homolog 2)
- KIF2C (kinesin family member 2C)
- LEPR (leptin receptor)
- MIA2 (MIA SH3 domain ER export factor 2)
- MLN (motilin)
- MPIG6B (megakaryocyte and platelet inhibitory receptor G6b)
- MVB12B (multivesicular body subunit 12B)
- NAXD (NAD(P)HX dehydratase)
- NFATC3 (nuclear factor of activated T cells 3)
- NKAPD1 (NKAP domain containing 1)
- NOSIP (nitric oxide synthase interacting protein)
- NOX4 (NADPH oxidase 4)
- NPHP4 (nephrocystin 4)
- NRP2 (neuropilin 2)
- PAX4 (paired box 4)
- PLCE1 (phospholipase C epsilon 1)
- PPIL2 (peptidylprolyl isomerase like 2)
- PRCP (prolylcarboxypeptidase)
- PSIP1 (PC4 and SRSF1 interacting protein 1)
- PSMB8 (proteasome 20S subunit beta 8)
- PTK2B (protein tyrosine kinase 2 beta)
- PTN (pleiotrophin)
- RENBP (renin binding protein)
- RETREG2 (reticulophagy regulator family member 2)
- SNCA (synuclein alpha)
- STIMATE (STIM activating enhancer)
- TAF4 (TATA-box binding protein associated factor 4)
- TCP11L1 (t-complex 11 like 1)
- TG (thyroglobulin)
- TLCD3A (TLC domain containing 3A)
- TLE6 (TLE family member 6, subcortical maternal complex member)
- TM2D3 (TM2 domain containing 3)
- UBQLN2 (ubiquilin 2)
- UGDH (UDP-glucose 6-dehydrogenase)
- UNC93B1 (unc-93B1 regulator of TLR signaling)
- VAV3 (vav guanine nucleotide exchange factor 3)
- VWA7 (von Willebrand factor A domain containing 7)
- WSB1 (WD repeat and SOCS box containing 1)
- ZC3H7B (zinc finger CCCH-type containing 7B)
- ZNF329 (zinc finger protein 329)
- ZWINT (ZW10 interacting kinetochore protein)

Down-regulated or lower (68):
- ABHD17A (abhydrolase domain containing 17A, depalmitoylase)
- ADAM5 (ADAM metallopeptidase domain 5 (pseudogene))
- ADGRB3 (adhesion G protein-coupled receptor B3)
- AKR1C1 (aldo-keto reductase family 1 member C1)
- ARMH3 (armadillo like helical domain containing 3)
- ARNT (aryl hydrocarbon receptor nuclear translocator)
- ASB1 (ankyrin repeat and SOCS box containing 1)
- ATG2B (autophagy related 2B)
- ATG4B (autophagy related 4B cysteine peptidase)
- ATP7A (ATPase copper transporting alpha)
- BABAM2 (BRISC and BRCA1 A complex member 2)
- BHLHE40 (basic helix-loop-helix family member e40)
- BID (BH3 interacting domain death agonist)
- BMP1 (bone morphogenetic protein 1)
- C2CD2 (C2 calcium dependent domain containing 2)
- CABIN1 (calcineurin binding protein 1)
- CADM3 (cell adhesion molecule 3)
- CALM3 (calmodulin 3)
- CAPN2 (calpain 2)
- CCL5 (C-C motif chemokine ligand 5)
- CD300A (CD300a molecule)
- CD86 (CD86 molecule)
- CEP135 (centrosomal protein 135)
- CHIC2 (cysteine rich hydrophobic domain 2)
- CPOX (coproporphyrinogen oxidase)
- DAXX (death domain associated protein)
- DDX3X (DEAD-box helicase 3 X-linked)
- DRC4 (dynein regulatory complex subunit 4)
- EVA1B (eva-1 homolog B)
- FABP7 (fatty acid binding protein 7)
- FGFR2 (fibroblast growth factor receptor 2)
- FHL1 (four and a half LIM domains 1)
- GABRR2 (gamma-aminobutyric acid type A receptor subunit rho2)
- GAD1 (glutamate decarboxylase 1)
- GAS7 (growth arrest specific 7)
- GATA2 (GATA binding protein 2)
- GFI1B (growth factor independent 1B transcriptional repressor)
- GGNBP2 (gametogenetin binding protein 2)
- GPRC5B (G protein-coupled receptor class C group 5 member B)
- HIF1A (hypoxia inducible factor 1 subunit alpha)
- HLA-DPA1 (major histocompatibility complex, class II, DP alpha 1)
- KAZALD1 (Kazal type serine peptidase inhibitor domain 1)
- KYAT3 (kynurenine aminotransferase 3)
- LSR (lipolysis stimulated lipoprotein receptor)
- MAPKAPK2 (MAPK activated protein kinase 2)
- NRAS (NRAS proto-oncogene, GTPase)
- NUP133 (nucleoporin 133)
- NUS1P3 (NUS1 pseudogene 3)
- ODR4 (odr-4 GPCR localization factor homolog)
- OXCT1 (3-oxoacid CoA-transferase 1)
- P4HA2 (prolyl 4-hydroxylase subunit alpha 2)
- PAICS (phosphoribosylaminoimidazole carboxylase and phosphoribosylaminoimidazolesuccinocarboxamide synthase)
- PLA2G4A (phospholipase A2 group IVA)
- POLG2 (DNA polymerase gamma 2, accessory subunit)
- PRKACA (protein kinase cAMP-activated catalytic subunit alpha)
- RECK (reversion inducing cysteine rich protein with kazal motifs)
- SLC25A14 (solute carrier family 25 member 14)
- TIMM17B (translocase of inner mitochondrial membrane 17B)
- TMEM242 (transmembrane protein 242)
- TRIB1 (tribbles pseudokinase 1)
- UBE3B (ubiquitin protein ligase E3B)
- ZDHHC6 (zDHHC palmitoyltransferase 6)
- ZMYM2 (zinc finger MYM-type containing 2)
- ZRSR2 (zinc finger CCCH-type, RNA binding motif and serine/arginine rich 2)
- ZSCAN12 (zinc finger and SCAN domain containing 12)
- ZSCAN16 (zinc finger and SCAN domain containing 16)
- ZYX (zyxin)
- ZZEF1 (zinc finger ZZ-type and EF-hand domain containing 1)

Set: CPC009 PC3 24H-BRD-K95138506-10.0
